Perturbed factor: CDC16 (DataSet_03_038)
Species: Homo sapiens
Database: KnockTF
Method: differential expression after knockdown or knockout of a transcription factor or cofactor; direction is not given

Most changed genes, in the source's order (500):
FGF13, APOD, AGR3, NELL2, ASCL1, PSENEN, CHAC1, NFKBIZ, TMEM192, TFF3, SGO2, RLN2, LRP8, RAI14, BCAS1, FOXI1, UCA1, RAI2, MUC16, CHST8, KLK6, ZNF556, CDC16, HPDL, BLNK,
TLR5, IFI6, FUT1, SCUBE2, FEM1C, PLEKHH1, FLRT3, GEMIN5, CRISPLD1, MAP7D1, PLBD1, IQCC, CAV1, GCA, NR1D2, CGREF1, UPP1, DNM1, ADCY8, TRIM23, AKR1C3, IGF1R, SASH1, TMEM268, CCDC78,
MGLL, CAB39L, TLE2, FHL1, CCNJL, LOC644656, CXCR4, CHCHD10, VGF, TNFRSF13C, BACE2, ATAD3C, HMOX1, SPATA31H1, CYP4F22, LOC153684, WASHC4, PPRC1, PELP1, INS, ICAM5, SLC7A11, CMPK2, TGFBI, SNORA21,
ESF1, UBN1, BMP4, ADAM2, MEIG1, WNT7A, TUBB2A, UGT2B15, P3H4, PRKAG3, KCNE4, HAPLN4, P2RX5, STING1, RBBP5, CTF1, FHOD1, TMEM45A, PSD, LAMC1, EGR2, WIPI1, SIGMAR1, DCAF12L2, ATRX,
DDX55, IL4I1, TEX2, RRS1, MYOM1, EMX1, ADGRF4, NKAIN1, PCDH19, PKIB, AMPD2, IPO4, CCNJ, NEBL, MAD2L2, L1CAM, BIK, GBF1, CALCR, VRTN, MARCKS, RASL10A, FXYD5, MMP9, MMEL1,
H2AC17, ZNF185, ZNF256, SOX2, LDLRAD3, PCK2, STEAP3, GPAT3, TMEM86B, PLPP4, CASP14, TXNIP, RELB, TARS1, SLC68A1, BSG, PKD2, CDX2, RB1CC1, CEBPG, TMC1, UHMK1, SLC7A5, FAAH2, ENO2,
LOC648987, SHISA4, NUMB, RPL27A, NFXL1, APOL3, KLHDC7B, SULT2B1, GABBR2, FABP5, FABP2, POP1, POLR1G, IL20, C1QA, TMEM87B, SLC16A2, GPD2, H2BC4, ANGPTL7, RHOU, WNT2B, KANK4, PRSS16, TTK,
BANF1, NR3C2, AHRR, SERTAD3, WWC3, TRIM16, RPP25, MANEAL, H3-3A, BYSL, ABHD15, DHH, DSN1, GRAMD1C, MALAT1, PUS7, TMEM151A, CTSH, CLIC3, ANO8, MAP3K12, CYP11B2, TEC, PDYN, NFKB1,
COL3A1, ALOX15, ZNF136, PTGES, NANOS2, LGALS2, ABCC3, CES1P1, CALB2, CRIP2, PKIA, HECTD3, ADORA2B, SNRNP200, STT3A, TSPOAP1, TRIM17, FOXA1, PARP12, CDC42EP5, SOX11, BST2, WNT8B, BATF2, SMAD7,
GDPD5, MAP1S, BSN, ERI3, THOC6, KLHDC3, CCL27, GRB7, MCOLN2, NOP2, CASKIN2, ANKRD52, DNAJB6, ORM1, C2CD4C, ZNF490, GZMH, NFE2, PRLH, CDR2L, SNPH, FOXD1, MSMB, SH3BGRL2, ANKRD12,
CCDC137, NAA11, NT5C, ATP2B4, FNDC11, MACC1, KHDC1L, SULF1, EID2B, CS, CDCA7L, DRD1, PRKX, ID2, ME2, NANP, RNF43, PGLYRP2, HDX, ENC1, ITGA3, MIR34A, ZNRF3, SNRNP40, CSRP3,
RPS6KA1, ZNF148, FMO4, SLC25A41, DCDC2B, CACNA1H, RPL39L, GALNT6, SRSF6, PAEP, ASCC2, ZNF683, BIRC6, SLC22A12, QPCT, HIRA, C14orf93, KHDC1, PLLP, MLLT11, FSCN3, TWNK, PRDX5, STC2, PCP4,
MEGF9, MARK2, IGFBP3, FHIP1B, AGAP9, MED15, SYTL1, RTN4R, PNPT1, DPM2, ADGRD2, ZNF35, DPH2, DHX33, TTC9, SYBU, APEH, DEFB1, PAK6, RAB39B, PPM1E, SCNN1B, ZNF696, BMS1, IRX5,
TM6SF1, CDC25C, HERC2, CETP, BBX, LAMB1, ELOVL2, ZNF304, FOLH1, TMPRSS11D, KIRREL2, CLK4, CTAGE11P, S100A2, TMEM154, RHCG, PARP9, CACNA2D2, NUDT7, IQCF2, YPEL3, ENO1, APOF, PGK2, VAV3,
SAC3D1, NR2E3, ZNHIT6, MAPK7, FGF3, PPP4C, SLC16A9, COL4A6, CBS, ZNF318, P2RY6, LAD1, CPLX1, COMMD8, ADD3, TRMT6, ZNF580, SLC6A8, CD93, ZBTB6, CLMN, TRIM54, NALF2, ZNF469, ARRDC3,
LOC148696, RIOK1, COL7A1, HMCN1, MT4, CALML5, TAF4, F8, MYL9, IGFALS, SPNS2, RLF, HSD11B1, GPX3, ZNF862, KIAA1614, B4GALT5, PIRT, PDCD2L, EPHA4, MATCAP1, SRM, COXFA4L3, LINGO1, SNHG10,
FSCN1, RBMXL1, IFIT1, SYNGR3, MAP2K6, CTNNAL1, TTC14, INSIG2, POU4F3, LOC400548, RILPL1, CDK8, RCN1, TUBB6, XKRX, VLDLR, TLR9, IVL, RASD1, TCIRG1, PBLD, ADCY9, APPL2, ACIN1, LINC02145,
CHRM4, SNTA1, MICALL1, KDM1B, MYL11, GNL3L, RASSF2, PUS1, HGC6.3, PKDCC, CFAP263, CCR3, GDAP1, NACC1, CHADL, C1QTNF2, BEND3, KIF23, ACADM, NDUFB1, CASP6, ZBTB9, GDPD3, CUTC, SF3A1,
ZNFX1, SNAPC2, ARHGAP11A, OSGIN1, ERBB4, PRPF38B, DYNLL2, C6orf118, ADAMTS10, KLF4, TXLNB, TTC7B, SPPL2A, NSUN2, SGPP1, SET, SRPX, CAD, NECTIN4, PLEKHA7, ZNF776, GLI4, GABRR1, ZNF124, ELP4,
C9orf40, MXD1, MALT1, TMEM150C, PPP1R13L, C6orf136, SH3RF1, PBX3, EFEMP1, PADI3, NR5A1, TMEM130, SCML1, SCIN, TLCD3A, DEPDC1, SNORA65, GAS2L3, NOP14, HOMER1, CELSR2, CDRT15, VPS4A, NUS1, CLDN17
